Organism: Rattus norvegicus
Source: Enrichr library DrugMatrix
Set type: genes differentially expressed in rat or human cells and tissues after a compound
Resource: https://ntp.niehs.nih.gov/drugmatrix/

Up-regulated or higher (309):
Acaa2, Acsl4, Acta2, Adgre5, Aif1, Akr1a1, Alox5ap, Ankrd13a, Anp32a, Anxa1, Apoa1, Arap1, ARD1, Arhgap45, Arhgdib, Arhgef3, Arl8b, Arpc1b, Arrb2, Atp5f1a, Atp5f1c, Atp6ap2, Atp6v0b, Atp6v1a, Bach1,
Bcap31, Bri3, Btf3, Bud23, C1qa, C1qb, C1qbp, C1qc, Canx, Capg, Card19, Ccl5, Ccl6, Cd44, Cd47, Cd53, Cd63, Cd74, Cdc42, Cdc42ep3, Cdh1, Cdk19, Cdv3l1, Ceacam1, Cebpd,
Cert1, Cfl1, Clec4a3, Clta, Cma1, Cnn2, Commd8, Cotl1, Coxfa4l3, Cpa3, Cpne3, Cr1l, Cstb, Ctdsp1, Ctla2a, Ctsf, Ctss, Cxcl12, Cyrib, Ddx21, Ddx27, Ddx6, Degs1, Dennd4b, Dgat2,
Diaph1, Dnaja2, Dnase1l3, Dnpep, Dock8, Dstn, Dusp2, Eef1b2, Eef1g, Ehd1, Eif3g, Eif3h, Emc6, Etfb, Ethe1, Ewsr1, Fabp4, Farsb, Fbl, Fbxl5, Fcf1, Fcgrt, Fcmr, Fcna, Fermt3,
Fkbp5, Flna, Fmnl1, G0s2, G6pd, Gbe1, Gda, Ggh, Git2, Glul, Gmfg, Gpsm3, Grn, Gspt1, Gstp1, Hmgb1, Hmox1, Hopx, Hp, Hspa5, Hspa8, Hspe1, Icam2, Id1, Id2,
Ifit3, Ifngr1, Il16, Il6r, Itgb2, Itm2c, Itpa, Jak3, Jchain, Klf6, Lamp1, Lamtor1, Lamtor2, Lamtor4, Laptm5, Lcn2, Lcp1, Ldha, Ldhal1, Lgals3, Lilrb4, Limd2, LOC100910973, LOC120101643, LOC286991,
LOC498277, LOC685548, Lrg1, Lrrfip1, Lsm5, Lsp1, Ly86, Lyl1, Lypla2, Lyz2, Macroh2a1, Manf, Mgmt, Mgst1, Mif, Mmp9, Mob1a, Morc3, Mpnd, Mrpl17, Mrpl45, Msl1, Msrb1, Myadm, Naaa,
Nap1l1, Nap1l4, Nkg7, Nme1, Nme2, Nomo1, Notch1, Notch2, Npm1, Nsun2, Nudc, Nudt4, Oas1k, Ogfrl1, Orai1, Osbpl9, Ostf1, Papss1, Park7, Pgam1, Pgghg, Pgk1, Pglyrp1, Pik3cd, Pitpnm1,
Plac8, Plbd1, Pnpla2, Popdc2, Ppp1ca, Ppp1r18, Ppp3ca, Prdx1, Prex1, Prg2, Prodh1, Prr13, Psma4, Psma6, Psmb10, Psmb4, Psmb9, Psmc1, Psme1, Psme2, Ptafr, Ptpn18, Ptpn6, Ptprc, Pts,
Pum3, Rab24, Rab5if, Rac1, Rassf5, Rbm3, RGD1561181, RGD1563521, Rhog, Rnaset2, Rnf130, Rpl23, Rpl29, Rpl32, Rpl35a, Rpl39, Rpl6, Rps11, Rps17, Rps20, Rps3a, Rps5, Rps8, Rsl1d1, RT1-Da,
RT1-DMa, RT1-DMb, Rtl8a, Sdf4, Sdhb, Selenoh, Selenop, Septin1, Septin9, Sert1, Sf3b2, Sh3bgrl3, Shisa5, Skap2, Slc40a1, Slc7a9, Smad5, Smap2, Smpdl3a, Snrpb, Snw1, Snx5, Sod2, Son, Sqor,
Srgn, Srm, Ssb, Stat3, Stk10, Stt3b, Sumo3, Sypl1, Tagln2, Taldo1, Tmed10, Tmem134, Tmem147, Tmem176a, Tpt1, Tsc22d4, Txn1, Txnip, Tyrobp, Ubl3, Unc93b1, Uqcrh, Vcam1, Vdac2, Vim,
Vps29, Vsir, Wdr1, Wdr83os, Ybx1, Zfp36, Zfp36l1, Zfp36l2, Zfp638

Down-regulated or lower (291):
Bsdc1, Zfyve21, Ctbp1, Igfbp5, Copb2, LOC120102456, Jtb, Dnajc9, Dek, Asns, Ccna2, Tmem256, Slc16a1, Psmd5, Slc30a9, Sub1, Hmga2, Mxd3, RGD1564906, Snrpel1, Tcf19, Fbxw5, Fam111a, Gata1, Cmpk1,
Mcm4, Atosb, Irf9, Cdip1, Ybx3, Atp5mc2, Arl4a, Prc1, Cdc25b, Dennd5a, Hrg, Fhl1, Bnip3l, Rnf19a, H2ax, Rpsa, Hp1bp3, Ckap5, H1f0, Selenof, Bckdk, Sdcbp, Abcb6, Ca2, Furin,
Gtpbp2, Dlgap5, Rnf139, Rsad2, Rpl10, Ucp2, Lig1, Gsta2, Slc4a1, Cox5a, Tubb5, Ncapd2, Arl5c, Lbr, Swi5, Ap2m1, Anp32e, Tmem14c, Rb1, Prf1, Apeh, Ypel3, Zfand6, Glod5, Cdk1,
Atp5mc3, Stmp1, Pecr, Urah, Gripap1, Atad2, Smco4, Csrp1, Ypel4, Selenbp1, Actl6a, Septin5, Smox, Adora3, Eef1e1, Banf1, Rrm1, Tjap1, Ppp1cb, Wbp2, Akt2, Gclc, Stradb, Haus4, Hdac1,
Lig4, Nedd4l, Kcna2, Rai14, Wdr45, Pgap6, Vps51, Alox15, Creg1, Rpl10a, Rfc3, Hmgn3, Fbxo7, Tacr1, Bloc1s2, Ibsp, Cnp, Sltm, Nptxr, Hipk1, Use1, Ywhah, Sft2d1, Rexo2, Srsf5,
Tprg1l, Slc6a18, Rbm8a, Btg2, Hmbs, Cdkn2c, Mthfd2, Npy, Arhgap11a, Nmnat3, Mkrn1, Cpeb4, Cyb5a, Fcnb, Serpina3m, Prkar2a, Fam76a, Gpsm2, Nfe2, Cndp1, Psmb7, Bpgm, Ppp1cc, Pom121, Ubl4a,
Kcnn4, Ccni, Cyb561a3, Cdca8, Hk1, Tln1, Myh9, Arf5, Ndel1, Bola3, Cltc, Bcas2, Cmpk2, Cnppd1, Hal, Ncaph2, Steap3, Rmnd5a, Prps1, Rpl12, Tfrc, Plcl2, Adprs, Fth1, Serf2,
Dot1l, Ifit1, Prph, Fancd2, Memo1, Sparc, S100a9, Mybl2, Sod1, Rec114, Mob2, Inhbe, Ccne1, Col1a1, Tuba1b, Maf1, Stmn1, Fn3k, Plcg1, Ubqln4, Cited4, Uso1, Phospho1, Ube2l6, Alad,
Rack1, Pck2, Usp32, Rgr, Kmt5a, Med25, Acp5, Mrps5, Mki67, Padi3, Xpo7, Alas2, Clk3, Rps6, Gclm, Hmgb2, Cnot8, Nxt1, Mpst, Dut, Fech, Als2cl, Mylk2, Top1, Trir,
Carhsp1, Tmpo, Tmcc2, Cdr2, Usp7, Mpp1, Urod, Eif2ak1, Hectd1, Abtb1, Kgd4, Cenpt, Mmp14, Gypc, Psmc4, Eif5, Minpp1, Trak2, Cdkn3, Cdc45, Rps15, LOC366772, Fem1b, Ifrd2, Uba2,
Lgals3bp, Ppp1r9b, Tubb4b, Mdc1, Kif15, Incenp, Hprt1, Pcna, Kifc1, Pabir1, Fam174a, Hnrnpa1, Bcl2l13, Eif4e2, Kat2b, Ghdc, Glcci1, Espl1, Pnp, Rbm10, Dhrs11, Cd36, Kel, Prdx2, Ube2b,
Emb, Pip5k1b, Snx3, Rps19, Kntc1, Rnf10, Isca1, Hemgn, Abcb10, Guk1, Kif18b, Nedd8, Tmed2, Tspan8, Dnmt1, Katnbl1

Set: Leflunomide-30 mg/kg in Corn Oil-Rat-Bone marrow-3d
